Organism: Homo sapiens
Source: Harmonizome dataset LINCS L1000 CMAP CRISPR Knockout Consensus Signatures
Set type: gene perturbation
Association: gene-gene associations by differential expression of gene A following perturbation of gene B
Measurement: gene expression by L1000 assay

Increased expression (250):
USP7, MAP7, UGT2B17, TPD52, SELENOP, MMP12, RPS4Y1, PLA2G2A, CD40, CD99, CASP2, EPHB2, CLCA1, ENPP2, IDE, ADAMDEC1, PALLD, SERINC5, SATB2, CXCL9, PPP3CA, HOXC6, BAD, MARCKS, HOXB7,
SLC39A8, KDM5D, CD163, HNRNPL, CASP10, CCL13, HNMT, SDC2, HMGB2, FOXF1, GPM6A, CHEK2, TMEM176B, CNR1, FABP1, SRSF1, ANKRD10, EIF4G1, MEP1A, CDC20, ZDHHC6, PSMD10, GSTT1, C1QB, EIF1AY,
HMGN5, EGLN3, CHP2, CD209, TMEM106C, SLC26A3, ITGA6, MAP2K6, DPYD, TOX3, PDK3, TMEM126B, PIR, MDFIC, ITPR1, REG3A, RARRES1, COLEC12, PPA2, CFH, LGALS4, THAP12, NRN1, IARS2, AURKA,
CYFIP1, TSPAN8, HMGB1, GGH, STC1, PAPSS1, COL6A2, ASPH, HS2ST1, FCGBP, F2RL1, CPVL, SH3BGRL, CD1E, GATM, HSD17B4, LGR5, ZG16, HSD11B1, NLGN4X, AMDHD2, GET1, SUV39H1, EIF2S3, CHMP2B,
PMP22, PEX2, COL1A2, REG1B, ATP1B3, CDH17, SCD, HSD11B2, DEFA5, AMD1, PRC1, TXN, THY1, HNRNPR, SEPTIN10, HOXB6, SMC4, DEGS1, LRRC1, ARL4A, REG1A, RTN3, TRAF5, CALML5, MAP3K5,
PAICS, HDAC1, DCPH1, RBBP4, RBM3, DEFA6, STT3A, PODXL, IMPA1, TMEM38B, LGR4, CEP55, CPM, DUT, TMEM70, FZD5, LUC7L3, GOLIM4, UTP18, TOP2A, BMI1, PKP2, AGR2, TMEM168, MRPS28,
CCNA2, SELENOT, NVL, IL18, DCLK1, BCLAF1, FERMT1, TFF3, UBE2E1, SMPDL3A, CPS1, DCK, MUC2, BTBD3, FGFR3, VOPP1, PDGFRA, GUCY2C, MS4A12, ETS2, TNFRSF17, OLFM1, ABCB6, MIS18A, SREBF1,
TCF12, PAXIP1, DLGAP5, SI, L1TD1, PBK, CXADR, AGPAT5, FGL2, ZBTB18, NEK2, BAG2, CLCA4, TOP2B, MTDH, MSX1, PLXNC1, GUCA2A, UBR5, TARDBP, CP, OIP5, TSPAN12, MRPL3, DACH1,
ACTB, ITPK1, RAMP1, SHLD2, PLA2G7, FRZB, SYNJ2, ALDH3A2, POLG2, ADAM28, RHOA, GPA33, ITGB3BP, OSR2, SHTN1, ACKR3, FOXN3, MUC4, NNT, ATP5IF1, TERF1, CCL18, CLEC2B, CCL11, AKR1B10,
SRSF7, TMEM176A, VRK1, CFTR, CHN1, BORA, MFHAS1, ZNF124, PCSK1, IMPA2, F13A1, ENO2, ENOPH1, NCOA6, SPINK4, RCN2, NCAPG, TNS3, IPO5, FCER2, TRMT112, FAM120A, ADH1C, PNISR, CHN2

Decreased expression (250):
S100A8, MX1, S100A9, LTF, TACSTD2, AZGP1, IFI44L, ISG15, HSPA1A, LCN2, LGALS3BP, PROM1, XIC, CRYAB, IFIT1, GABRP, S100A12, KRT14, IL1RN, ATF3, MXRA7, IFI27, CYP4B1, HERC6, NIBAN1,
DNAJA3, SLPI, TFPI2, TRIM22, CFB, CRABP2, OAS1, IRF7, TCN1, SCGB2A2, XAF1, MT1X, OAS2, CXCL8, IFI6, KRT5, ANXA1, VTCN1, RSAD2, KRT23, JMJD6, PDZK1IP1, MT1E, TNFSF10, ECM1,
G0S2, PEG10, MAMLD1, IRF9, MT1F, CRABP1, HSPB8, SERPINA1, PLIN2, PHLDA1, CX3CR1, IFI44, LY6E, ALOX5, RGS4, IER5, MMP7, IFIT3, PNMA2, KCNJ16, MUC5AC, PTHLH, GABARAPL1, ALOX5AP, STC2,
CDKN1A, TIMP1, RNF128, BST2, KRT18, SERPINB2, IPO13, SERPINA3, PPP1R15A, CXCL13, LBH, ASNS, NFATC3, S100A11, CHAC1, PLK2, TRIP6, ATG101, UBE2L6, DEFA4, SP110, GAPDH, AREG, SCGB2A1, SHFL,
MYBPC1, BBOX1, OPTN, PDGFC, PENK, SPRR3, TNFRSF10B, VAMP8, SCGB1D2, POLR2D, OXTR, CD55, JUP, TM4SF1, PXDC1, CCL20, IER3, CEMIP, FLRT3, FHL1, LARP6, SDC4, SP100, CD74, MVP,
VCAN, C3, MSMB, MX2, MS4A3, FXYD5, MN1, DNMT3A, FIS1, TRIM29, KAZN, AQP1, KRT15, ID4, DDIT3, PHLDA3, MT1G, DYNLL1, PABPC4, SOBP, BEX4, DTX4, TIMM22, KRT7, MT1HL1,
USP18, PTN, MIA, CRISP3, F5, NRIP3, INHBA, PEG3, FGF1, SIRT3, GTPBP2, RIGI, LAMP3, PXDN, MT1H, CYP1B1, OAS3, GAREM1, KLF11, PRG2, SOX10, IL6, NR4A1, DBN1, RHOB,
GMPR, MICAL2, CX3CL1, GPI, RGS1, C5AR1, MPO, TSPYL5, MMP8, RIPOR2, FXYD3, GUCY1A1, WWC1, BTF3P11, ZFP36, NEBL, TRIM38, IL7R, OGN, ARPC1B, PNMA8A, COX7A1, PPIF, HBEGF, VPREB1,
CHRDL1, CHI3L2, SARS1, SNCA, OAT, SEZ6L2, BPI, CDH6, SLC6A14, BEX1, FAXDC2, SLC2A3, PLXNB2, GPR65, TES, DEFB1, GPRC5A, YPEL5, ASS1, THBS2, PLSCR1, SPINT1, RBCK1, NOX4, SAT1,
AZU1, P2RX5, ARMCX1, B4GALT5, SMURF2, CEACAM8, TMBIM1, KRT19, FN1, CSRP2, ZBED2, PTGS2, STAT6, RNASE3, S100A7, VNN1, PSMF1, MYH10, CUX1, MSLN, CHI3L1, IFIT2, TEX10, ZNF394, TLE4

Gene set: SP140
SP140 nuclear body protein.  (NCBI Entrez Gene Database, 11262)
Link: https://ncbi.nlm.nih.gov/gene/11262
